Organism: Homo sapiens
Source: Enrichr library LINCS L1000 Chem Pert
Set type: genes differentially expressed after treatment with a drug or compound
Resource: https://clue.io/

Up-regulated or higher (26):
- ADH5 (alcohol dehydrogenase 5 (class III), chi polypeptide)
- ASRGL1 (asparaginase and isoaspartyl peptidase 1)
- ATF4 (activating transcription factor 4)
- ATP6V0C (ATPase H+ transporting V0 subunit c)
- C2CD5 (C2 calcium dependent domain containing 5)
- CBLL1 (Cbl proto-oncogene like 1)
- CDHR1 (cadherin related family member 1)
- CEP76 (centrosomal protein 76)
- EI24 (EI24 autophagy associated transmembrane protein)
- EIF4B (eukaryotic translation initiation factor 4B)
- ERLIN1 (ER lipid raft associated 1)
- GRID2 (glutamate ionotropic receptor delta type subunit 2)
- JUN (Jun proto-oncogene, AP-1 transcription factor subunit)
- MAP2K2 (mitogen-activated protein kinase kinase 2)
- MAP2K5 (mitogen-activated protein kinase kinase 5)
- MEIS3P1 (Meis homeobox 3 pseudogene 1)
- MT1G (metallothionein 1G)
- MTMR7 (myotubularin related protein 7)
- NBR1 (NBR1 autophagy cargo receptor)
- NCR3 (natural cytotoxicity triggering receptor 3)
- NUCB1 (nucleobindin 1)
- OXCT1 (3-oxoacid CoA-transferase 1)
- STX1A (syntaxin 1A)
- TFDP1 (transcription factor Dp-1)
- TRIM13 (tripartite motif containing 13)
- XK (X-linked Kx blood group antigen, Kell and VPS13A binding protein)

Down-regulated or lower (52):
- CTNNA1 (catenin alpha 1)
- RLBP1 (retinaldehyde binding protein 1)
- NPR2 (natriuretic peptide receptor 2)
- ACSBG1 (acyl-CoA synthetase bubblegum family member 1)
- AKAP13 (A-kinase anchoring protein 13)
- ADGRE3 (adhesion G protein-coupled receptor E3)
- COL10A1 (collagen type X alpha 1 chain)
- HUS1 (HUS1 checkpoint clamp component)
- COIL (coilin)
- MLN (motilin)
- HLTF (helicase like transcription factor)
- CUL9 (cullin 9)
- HHEX (hematopoietically expressed homeobox)
- CD84 (CD84 molecule)
- ABCE1 (ATP binding cassette subfamily E member 1)
- AKTIP (AKT interacting protein)
- CACNB1 (calcium voltage-gated channel auxiliary subunit beta 1)
- NOS3 (nitric oxide synthase 3)
- CCL5 (C-C motif chemokine ligand 5)
- HLF (HLF transcription factor, PAR bZIP family member)
- SPAG7 (sperm associated antigen 7)
- CASP3 (caspase 3)
- MELK (maternal embryonic leucine zipper kinase)
- EED (embryonic ectoderm development)
- ZSCAN2 (zinc finger and SCAN domain containing 2)
- MACF1 (microtubule actin crosslinking factor 1)
- AURKA (aurora kinase A)
- ADAMTS7 (ADAM metallopeptidase with thrombospondin type 1 motif 7)
- COMT (catechol-O-methyltransferase)
- DOCK6 (dedicator of cytokinesis 6)
- ZSCAN18 (zinc finger and SCAN domain containing 18)
- IQGAP1 (IQ motif containing GTPase activating protein 1)
- IGFBP2 (insulin like growth factor binding protein 2)
- REEP4 (receptor accessory protein 4)
- DDX47 (DEAD-box helicase 47)
- HDAC6 (histone deacetylase 6)
- OR10J1 (olfactory receptor family 10 subfamily J member 1)
- SMNDC1 (survival motor neuron domain containing 1)
- CEBPE (CCAAT enhancer binding protein epsilon)
- PDIA6 (protein disulfide isomerase family A member 6)
- RARB (retinoic acid receptor beta)
- PSMC6 (proteasome 26S subunit, ATPase 6)
- UBE3C (ubiquitin protein ligase E3C)
- CA4 (carbonic anhydrase 4)
- DPYD (dihydropyrimidine dehydrogenase)
- COL8A1 (collagen type VIII alpha 1 chain)
- SH3BP5 (SH3 domain binding protein 5)
- IGFBP1 (insulin like growth factor binding protein 1)
- AOX1 (aldehyde oxidase 1)
- DHRS2 (dehydrogenase/reductase 2)
- GNAS (GNAS complex locus)
- ALX3 (ALX homeobox 3)

Set: CPC017 HT29 6H-pd 407824-10.0
